GSK1059615_SW 1271
Homo sapiens, Harmonizome dataset Tahoe Therapeutics Tahoe 100M Perturbation Atlas

GSK1059615 perturbation in SW 1271 cell line (Tahoe Therapeutics)

Set type: drug perturbation
Association: gene-drug perturbation associations by differential expression of gene following drug perturbation
Measurement: gene expression by RNA-seq

Increased expression (100):
- FTH1 (ferritin heavy chain 1)
- SQSTM1 (sequestosome 1)
- SVIL (supervillin)
- RPL23 (ribosomal protein L23)
- ANXA1 (annexin A1)
- SEMA3C (semaphorin 3C)
- RACK1 (receptor for activated C kinase 1)
- ITGAV (integrin subunit alpha V)
- EGR1 (early growth response 1)
- RPS12 (ribosomal protein S12)
- RPL37 (ribosomal protein L37)
- RPL35A (ribosomal protein L35a)
- NTN4 (netrin 4)
- FTL (ferritin light chain)
- C6orf62 (chromosome 6 open reading frame 62)
- BTG1 (BTG anti-proliferation factor 1)
- TPI1 (triosephosphate isomerase 1)
- RPL18 (ribosomal protein L18)
- RPL37A (ribosomal protein L37a)
- TOP1 (DNA topoisomerase I)
- SLFN5 (schlafen family member 5)
- KLRD1 (killer cell lectin like receptor D1)
- IFRD1 (interferon related developmental regulator 1)
- IFITM3 (interferon induced transmembrane protein 3)
- FOS (Fos proto-oncogene, AP-1 transcription factor subunit)
- RPLP2 (ribosomal protein lateral stalk subunit P2)
- RNASEH2A (ribonuclease H2 subunit A)
- PMEPA1 (prostate transmembrane protein, androgen induced 1)
- SNRNP200 (small nuclear ribonucleoprotein U5 subunit 200)
- RPS3 (ribosomal protein S3)
- BPTF (bromodomain PHD finger transcription factor)
- SKIL (SKI like proto-oncogene)
- RPL26 (ribosomal protein L26)
- NACA (nascent polypeptide associated complex subunit alpha)
- SLC7A11 (solute carrier family 7 member 11)
- EIF2S2 (eukaryotic translation initiation factor 2 subunit beta)
- BRD2 (bromodomain containing 2)
- ZSWIM6 (zinc finger SWIM-type containing 6)
- UBB (ubiquitin B)
- CMYA5 (cardiomyopathy associated 5)
- ZKSCAN1 (zinc finger with KRAB and SCAN domains 1)
- RPS28 (ribosomal protein S28)
- GADD45B (growth arrest and DNA damage inducible beta)
- EEF2 (eukaryotic translation elongation factor 2)
- SYNE2 (spectrin repeat containing nuclear envelope protein 2)
- LOC102724023 (glutamine amidotransferase class 1 domain containing 3B)
- UBC (ubiquitin C)
- ANP32B (acidic nuclear phosphoprotein 32 family member B)
- RPL27A (ribosomal protein L27a)
- RPL9 (ribosomal protein L9)
- TENM2 (teneurin transmembrane protein 2)
- RPL28 (ribosomal protein L28)
- TIPARP (TCDD inducible poly(ADP-ribose) polymerase)
- RAB31 (RAB31, member RAS oncogene family)
- HMGB1 (high mobility group box 1)
- TAF1 (TATA-box binding protein associated factor 1)
- PRH1 (proline rich protein HaeIII subfamily 1)
- H2AC6 (H2A clustered histone 6)
- SCD (stearoyl-CoA desaturase)
- BSG (basigin (Ok blood group))
- PCLO (piccolo presynaptic cytomatrix protein)
- SMAD3 (SMAD family member 3)
- BRAF (B-Raf proto-oncogene, serine/threonine kinase)
- RPS14 (ribosomal protein S14)
- IER3 (immediate early response 3)
- CTNNB1 (catenin beta 1)
- WWOX (WW domain containing oxidoreductase)
- KMT2C (lysine methyltransferase 2C)
- AHR (aryl hydrocarbon receptor)
- GATAD2B (GATA zinc finger domain containing 2B)
- ANXA2 (annexin A2)
- UBE2B (ubiquitin conjugating enzyme E2 B)
- PPP1R15A (protein phosphatase 1 regulatory subunit 15A)
- TUBB4B (tubulin beta 4B class IVb)
- IFIT2 (interferon induced protein with tetratricopeptide repeats 2)
- BDP1 (BDP1 general transcription factor IIIB subunit)
- RPLP1 (ribosomal protein lateral stalk subunit P1)
- JUN (Jun proto-oncogene, AP-1 transcription factor subunit)
- PAG1 (phosphoprotein membrane anchor with glycosphingolipid microdomains 1)
- TTC19 (tetratricopeptide repeat domain 19)
- YTHDF3 (YTH N6-methyladenosine RNA binding protein F3)
- DUSP12 (dual specificity phosphatase 12)
- JMJD1C (jumonji domain containing 1C)
- COX16 (cytochrome c oxidase assembly factor COX16)
- ZC3H18 (zinc finger CCCH-type containing 18)
- POLN (DNA polymerase nu)
- TMSB4X (thymosin beta 4 X-linked)
- ARID4A (AT-rich interaction domain 4A)
- B2M (beta-2-microglobulin)
- YPEL5 (yippee like 5)
- RPL12 (ribosomal protein L12)
- RPS8 (ribosomal protein S8)
- RPS27 (ribosomal protein S27)
- EXOC6B (exocyst complex component 6B)
- SLC7A1 (solute carrier family 7 member 1)
- PERP (p53 apoptosis effector related to PMP22)
- BAZ1A (bromodomain adjacent to zinc finger domain 1A)
- SFSWAP (splicing factor SWAP)
- N4BP2L1 (NEDD4 binding protein 2 like 1)
- NFE2L1 (NFE2 like bZIP transcription factor 1)

Decreased expression (100):
GAPDH, SMYD3, CD44, HSP90B1, VIM, GOLGA4, MACF1, GBE1, PITPNC1, ATM, PRELID2, HMGA2, ITGA2, ASPH, ERRFI1, TM4SF1, SDC4, HSPA5, FNDC3B, KCNMA1, AHNAK, ATXN1, SNX14, ZNF292, SEMA4B,
AGAP1, AKAP12, CALU, HOOK2, ERC2, NGLY1, TPX2, NDRG1, CENPF, TMEM123, OSMR, ERO1A, YAP1, TAS2R14, TBC1D5, THSD4, ARFGEF3, UACA, PICALM, ELL2, PALM2AKAP2, YBX3, NF1, FLNB, ZEB1,
BASP1, ANLN, SPAG9, ANKRD12, AP2B1, DTNA, PYGL, NAV2, PGK1, DST, PPFIA1, ACTG1, PDE4D, GPC6, RRBP1, KIAA1328, MAPKAP1, MCTP1, PTMA, NEDD4, PPFIBP1, DNER, HNRNPA2B1, VCL, ZMYND8,
PODXL, RAI14, PBX3, BIRC6, PRKCE, CRIM1, DOCK4, TBC1D8, IMMP2L, TRPC4AP, TM9SF2, AP3B1, LMNA, NIBAN2, FMN1, ERC1, MYO9B, ATG7, KIF4A, TGFBR2, PUM2, TRIP12, SLC38A2, CPNE1, MKI67
